HOXD12
Homo sapiens, Harmonizome dataset CM4AI KOLF21J CRISPRi Gene Perturbation Atlas

homeobox D12. This gene belongs to the homeobox family of genes. The homeobox genes encode a highly conserved family of transcription factors that play an important role in morphogenesis in all multicellular organisms. Mammals possess four similar homeobox gene clusters, HOXA, HOXB, HOXC and HOXD, located on different chromosomes, consisting of 9 to 11 genes arranged in tandem. This gene is one of several homeobox HOXD genes located in a cluster on chromosome 2. Deletions that remove the entire HOXD gene cluster or the 5' end of this cluster have been associated with severe limb and genital abnormalities. The exact role of this gene has not been determined. [provided by RefSeq, Jul 2008] (NCBI Entrez Gene Database, 3238)

Set type: gene perturbation
Association: gene-gene perturbation associations by differential expression of gene A following perturbation of gene B
Measurement: gene expression by RNA-seq

Increased expression (229):
SEPTIN12, MYH6, ACKR1, RSPH4A, PAPOLB, EFCAB9, TSPAN8, CCDC27, PRSS21, CCNB3, PRDM7, TNNI1, IL17B, PRSS41, PAX7, KCNK3, COPZ2, GATA3, FLI1, SLC28A2, MISP3, SCN3B, CYP3A4, CIROZ, CSP2,
C3orf80, PDE6C, AGTR1, CSRP3, HLF, DTHD1, SRL, OVGP1, LIPK, OR2A25, DNAI2, DNMT3L, ELAVL4, NAPSA, CARD18, CA6, GPR22, TAS2R1, CEP295NL, DMRTC1B, APOA2, UCP1, GJB5, SLC6A18, UMOD,
IL5RA, PEAR1, DEFB124, PCDHGB3, RIMBP2, SLC35G6, AFM, TRPV5, OR9H1, CAPN9, FRG2C, MLN, PIWIL1, MYEOV, GPR37L1, IMPG1, IMPG2, AVPR1B, GBP6, IRAG2, SPMIP9, LY6S-AS1, REELD1, LHFPL7, NSG2,
GUCY1A1, HDGFL3, SQOR, HTR3D, MS4A5, GSC, PRR4, RNF113B, PGC, ADGRG1, IL6, TMEM236, UROC1, MS4A13, SASH3, C7, DYNAP, TINAG, LTB, ASIC4, LGSN, PLEK2, OR2D2, VCX3A, CD79A,
PRH2, ZFP92, ADGRF5, PIK3C2G, POTEJ, GH2, TF, THEM5, NNMT, AGBL4, PNLIP, GP1BA, ANXA8, NKPD1, CYTH4, SERPINC1, OR51I2, PLGLB1, ABCA10, C5AR2, ADAM2, KLHL41, SPATA31E1, C11orf96, EDN2,
MR1, SMIM22, KRT17, BAHCC1, COX7B2, AGR2, KMO, PRR23A, CLEC4C, EGR4, ACKR2, AOC1, NLRP3, PRR29, LONRF3, CRTAM, IL23R, PRDM12, PLA2G5, SOST, SPACA3, FAM81B, MYL7, CCDC83, NUTM2A,
TEX26, GOLGA8J, ITGA8, TMEM52B, MRGPRX3, MEPE, SLC25A31, SNAI2, C10orf105, MOGAT3, CRX, OR6B3, FNDC3B, HELZ, IRF2-DT, ZNF850, MRAP2, SCO1, MRPS12, PTMS, CADPS, IRAK2, H2BC17, COL26A1, STK24,
SYT9, TOLLIP, GNAI2, OR1F1, DNAJB5, IDH3G, PCCA, CSGALNACT1, PRR35, C8orf48, CX3CL1, RASGRF1, POU6F2, PTGS1, RTBDN, HRH4, GLUD2, DNAJC7, ITIH5, NQO2, SDCBP2, RGS20, SMDT1, NPR1, MAP7D3,
ENC1, SLC9A7, SAR1B, AREL1, ZZEF1, SERGEF, SPDYE21, ATAD5, TNFSF15, KIF3A, ST18, CBS, GABRR2, TBC1D28, EMILIN1, CALML4, NAXD, ATP6V0D1, HAVCR2, EXOC5, PDIA3, USHBP1, PRR13, NIT1, TSEN54,
SLC60A1, PARP8, MAP3K14, FRA10AC1

Decreased expression (138):
- CNGA4 (cyclic nucleotide gated channel subunit alpha 4)
- ANXA1 (annexin A1)
- ADAM32 (ADAM metallopeptidase domain 32)
- BBS5 (Bardet-Biedl syndrome 5)
- KLF9 (KLF transcription factor 9)
- PROC (protein C, inactivator of coagulation factors Va and VIIIa)
- DDX47 (DEAD-box helicase 47)
- NAT2 (N-acetyltransferase 2)
- LHCGR (luteinizing hormone/choriogonadotropin receptor)
- DAPK3 (death associated protein kinase 3)
- TAF9B (TATA-box binding protein associated factor 9b)
- TMEM40 (transmembrane protein 40)
- ECM1 (extracellular matrix protein 1)
- ACOX2 (acyl-CoA oxidase 2)
- IL16 (interleukin 16)
- REXO4 (RNA exonuclease 4)
- APOH (apolipoprotein H)
- DES (desmin)
- SBSN (suprabasin)
- HS3ST1 (heparan sulfate-glucosamine 3-sulfotransferase 1)
- CHRNG (cholinergic receptor nicotinic gamma subunit)
- RTN4RL1 (reticulon 4 receptor like 1)
- KCNIP1 (potassium voltage-gated channel interacting protein 1)
- CPB2 (carboxypeptidase B2)
- C8orf74 (chromosome 8 open reading frame 74)
- LGI1 (leucine rich glioma inactivated 1)
- PTGER3 (prostaglandin E receptor 3)
- TNFSF4 (TNF superfamily member 4)
- CLCF1 (cardiotrophin like cytokine factor 1)
- MUC5B (mucin 5B, oligomeric mucus/gel-forming)
- SGCG (sarcoglycan gamma)
- OLFML2A (olfactomedin like 2A)
- CCDC68 (coiled-coil domain containing 68)
- B3GALT4 (beta-1,3-galactosyltransferase 4)
- PADI3 (peptidyl arginine deiminase 3)
- SLX1A (structure-specific endonuclease subunit SLX1A)
- SNTN (sentan, cilia apical structure protein)
- NLRP10 (NLR family pyrin domain containing 10)
- RBM24 (RNA binding motif protein 24)
- ZC3H11D (zinc finger CCCH-type containing 11D)
- DAW1 (dynein assembly factor with WD repeats 1)
- SOSTDC1 (sclerostin domain containing 1)
- EPOP (elongin BC and polycomb repressive complex 2 associated protein)
- LHX5 (LIM homeobox 5)
- HSD11B1 (hydroxysteroid 11-beta dehydrogenase 1)
- LSM8 (LSM8 homolog, U6 small nuclear RNA associated)
- DNAI7 (dynein axonemal intermediate chain 7)
- DAGLB (diacylglycerol lipase beta)
- SERPINB8 (serpin family B member 8)
- ALKAL1 (ALK and LTK ligand 1)
- GBX2 (gastrulation brain homeobox 2)
- TEX12 (testis expressed 12)
- REP15 (RAB15 effector protein)
- STON2 (stonin 2)
- MYZAP (myocardial zonula adherens protein)
- SLA2 (Src like adaptor 2)
- CYS1 (cystin 1)
- PCDHGA3 (protocadherin gamma subfamily A, 3)
- SANBR (SANT and BTB domain regulator of CSR)
- KDF1 (keratinocyte differentiation factor 1)
- SLC3A1 (solute carrier family 3 member 1)
- SLC2A9 (solute carrier family 2 member 9)
- CA3 (carbonic anhydrase 3)
- SRSF5 (serine and arginine rich splicing factor 5)
- SYNM (synemin)
- GTPBP6 (GTP binding protein 6)
- CD151 (CD151 molecule (Raph blood group))
- BMPER (BMP binding endothelial regulator)
- CLGN (calmegin)
- HSPA14 (heat shock protein family A (Hsp70) member 14)
- AKT2 (AKT serine/threonine kinase 2)
- MAP3K4-AS1 (MAP3K4 antisense RNA 1)
- BRICD5 (BRICHOS domain containing 5)
- EPB41L4B (erythrocyte membrane protein band 4.1 like 4B)
- SHANK2 (SH3 and multiple ankyrin repeat domains 2)
- FMN1 (formin 1)
- PRPSAP2 (phosphoribosyl pyrophosphate synthetase associated protein 2)
- LTO1 (LTO1 maturation factor of ABCE1)
- GATD1 (glutamine amidotransferase class 1 domain containing 1)
- TSEN15 (tRNA splicing endonuclease subunit 15)
- SEZ6 (seizure related 6 homolog)
- CHERP (calcium homeostasis endoplasmic reticulum protein)
- SAAL1 (serum amyloid A like 1)
- OPRM1 (opioid receptor mu 1)
- PLA2G10 (phospholipase A2 group X)
- GTPBP10 (GTP binding protein 10)
- APBA2 (amyloid beta precursor protein binding family A member 2)
- JDP2 (Jun dimerization protein 2)
- MFSD6L (major facilitator superfamily domain containing 6 like)
- NACAD (NAC alpha domain containing)
- INSL3 (insulin like 3)
- MMP28 (matrix metallopeptidase 28)
- SPATA32 (spermatogenesis associated 32)
- CSF1 (colony stimulating factor 1)
- MXRA5 (matrix remodeling associated 5)
- GRAMD2A (GRAM domain containing 2A)
- SLC38A6 (solute carrier family 38 member 6)
- GPR27 (G protein-coupled receptor 27)
- SMPDL3A (sphingomyelin phosphodiesterase acid like 3A)
- DNAJC17 (DnaJ heat shock protein family (Hsp40) member C17)
- PANK1 (pantothenate kinase 1)
- MFGE8 (milk fat globule EGF and factor V/VIII domain containing)
- IFT172 (intraflagellar transport 172)
- HP1BP3 (heterochromatin protein 1 binding protein 3)
- TEC (tec protein tyrosine kinase)
- SH3GLB2 (SH3 domain containing GRB2 like, endophilin B2)
- SKP1 (S-phase kinase associated protein 1)
- RPL38 (ribosomal protein L38)
- SOAT1 (sterol O-acyltransferase 1)
- TBCC (tubulin folding cofactor C)
- SLC15A1 (solute carrier family 15 member 1)
- CNR1 (cannabinoid receptor 1)
- ZNF710 (zinc finger protein 710)
- PTGR3 (prostaglandin reductase 3)
- AGO1 (argonaute RISC component 1)
- ZNF16 (zinc finger protein 16)
- PCSK5 (proprotein convertase subtilisin/kexin type 5)
- CMTR2 (cap methyltransferase 2)
- EAF1 (ELL associated factor 1)
- SP110 (SP110 nuclear body protein)
- WDPCP (WD repeat containing planar cell polarity effector)
- FAM204A (family with sequence similarity 204 member A)
- SUZ12 (SUZ12 polycomb repressive complex 2 subunit)
- SALL4 (spalt like transcription factor 4)
- MRPL58 (mitochondrial ribosomal protein L58)
- LRRFIP1 (LRR binding FLII interacting protein 1)
- MIDEAS (mitotic deacetylase associated SANT domain protein)
- GRM8 (glutamate metabotropic receptor 8)
- UNC5A (unc-5 netrin receptor A)
- TRIM71 (tripartite motif containing 71)
- LIG4 (DNA ligase 4)
- AFAP1L2 (actin filament associated protein 1 like 2)
- TUSC1 (tumor suppressor candidate 1)
- VCF2 (VCP nuclear cofactor family member 2)
- ASH2L (ASH2 like, histone lysine methyltransferase complex subunit)
- NIFK (nucleolar protein interacting with the FHA domain of MKI67)
- RXYLT1 (ribitol xylosyltransferase 1)
- ZDHHC18 (zDHHC palmitoyltransferase 18)
